Transgenic Tnnt2 Variant Models GSE145042 2
Homo sapiens, Enrichr library RNAseq Automatic GEO Signatures Human

Study: GSE145042
Set type: genes differentially expressed between conditions of a GEO RNA-seq study

Up-regulated or higher (250):
A2M AASS ABCC5 ABCC9 AC007325.4 ACACB ACOT11 ACP3 ACP6 ACSF2 ADAMTS1 ADAMTS19 ADAMTSL1 ADRA2B AFF1 AGAP6 AKAP1 AKR1C2 ALK AMY2B ANGPT1 ANKRD36B APBA1 APOE ARAP1
ASB11 ATP1A1 ATP1B1 B4GALNT3 BCO2 BICC1 BMP2 BMS1P1 C4B_2 CACNA1D CACNA1G CARMIL1 CASP9 CDH13 CEL CH507-9B2.3 CKMT2 CLEC2D COL13A1 COL25A1 COQ8A CORIN COX5B CPNE5 CPT1A
CROCCP3 CSF1 CTSC DHRS3 DIRAS3 DUSP6 ELAPOR2 EMC10 ENOX1 EPHA4 ETFB ETS1 ETV5 FAR2P1 FAU FAXDC2 FBXO32 FBXO40 FGF18 FHL2 FITM1 FKBP5 FNIP2 FTH1 FZD4
G0S2 GAB3 GABRB2 GAS6 GCNT1 GDF2 GFRA1 GGT2P GGT5 GIGYF1 GJA3 GJA5 GNG11 GOLGA8A GRIA1 GRK3 GRK5 H2AC6 HAS2 HHATL HMOX1 ID1 ID3 ID4 IGFBP5
IGSF11 IL17RD IL3RA INSYN1 INTS6L IRF2BPL IRX1 IRX2 IRX3 IRX4 ITPKB KCNH7 KCNIP2 KCNJ2 KIAA0319 KLF13 L3MBTL4 LA16C-306E5.2 LAMB2 LENG8 LINGO1 LIPH LPCAT4 LRRC73 MADD
MAF MARCHF11 MARCKS MB MC1R MEF2C MEGF10 MIB2 MPP1 MROH7 MROH7-TTC4 MSI2 MT-ATP6 MT-ATP8 MT-CO1 MT-CO3 MT-ND1 MT-ND3 MT-ND4 MT-ND6 MTATP6P1 MTRNR2L1 MTRNR2L11 MTRNR2L12 MTRNR2L6
MTRNR2L8 MTURN MYH6 MYH7B NAV3 NCEH1 NDRG4 NDUFAF8 NDUFS6 NDUFV1 NFIA NPIPB3 NR3C2 OGDHL OTOGL PARM1 PCARE PCDHAC2 PDE4B PDE7A PDGFD PDK4 PEG10 PGAM2 PHACTR3
PHF7 POSTN PPP1R1A PRKCB PRKCH PSMB9 PTPRG PTPRK QSOX1 RBP1 RNF144A RNF43 RNPC3 RP11-34P13.15 RP11-705C15.2 RPL13A RPLP2 RPS19 RPS2P5 RSRP1 RXRG RYR1 S1PR3 SAT1 SDHAP1
SEC31B SEMA3A SEMA3C SEMA6A SEMA6D SERPINI1 SERTM2 SGK1 SGPP2 SLC25A6 SLC2A4 SLC4A4 SLC6A6 SLX1A SMAD9 SNHG32 SNX18P3 SORCS1 ST3GAL1 STAMBPL1 STAT3 STING1 TAFA4 TBC1D3L TBX3
TBX5 TCP11L2 TGFB2 TGFBR2 THSD7A TMEM163 TMEM200C TMT1A TNFAIP8 TNFRSF13B TNK2 TNNT2 TOR4A TRPC3 TSPO UBE2L6 UNC5B UNC5D USP18 VCAN VSTM2L WASH5P ZBTB20 ZNF276 ZNF385A

Down-regulated or lower (250):
A4GALT, ACTA1, ACTC1, ACTN1, ACTN2, ADAM19, ADAM9, ADAMTS9, ADGRL3, ADPRHL1, AHNAK, AJUBA, AKAP6, AKR1B1, ANKRD1, ANKRD50, ANXA1, ANXA3, AQP1, ARSJ, ARVCF, ATF3, ATP2B4, B3GNT2, BZW2,
C10orf71, C1orf198, C7, CALD1, CASQ1, CASQ2, CAVIN1, CAVIN4, CCN2, CCSER2, CD24, CDC42EP3, CDH3, CFL2, CLDN6, CLU, CNN1, CNN3, CNTN1, COBL, COL12A1, COL21A1, COL2A1, COL4A1, COL4A2,
COL5A2, COL9A1, COLQ, CREB5, CSPG5, CSRP1, CSRP3, CTIF, CUX2, CXCL12, CYP2J2, DAPK3, DENND5A, DES, DIAPH3, DIPK2A, DNAJB2, DNAJB5, DPYSL3, DUSP26, DUSP3, DUSP8, EDIL3, EDNRA, EMP2,
EPPK1, EPS8, ERBB3, ESYT1, FAM47E-STBD1, FARP1, FAT3, FGF1, FGFR1, FHL1, FILIP1L, FLNB, FLRT2, FRAS1, FZD2, GABRP, GBE1, GCNT2, GDF6, GLIPR2, GNG12, GPC1, GPC6, GRID1, GUCY1A1,
GYG1, HBEGF, HECW2, HEPH, HLA-C, HOOK2, HOPX, HSPB6, IER3, IGF2, ILK, INHBA, INPP4B, INSR, ITGA7, ITGAV, ITGB1, ITGB5, ITSN1, JAK2, JPH2, JUN, KCNV1, KIFAP3, KIRREL1,
KRT18, KRT8, LAMB1, LEFTY2, LGI2, LGR4, LIN9, LLPH, LMOD1, LMOD2, LOXL2, LPP, LRATD2, LRRC49, MAP2, MAP4, MASP1, MCAM, MFAP4, MFGE8, MGST1, MLLT11, MMP15, MMP24, MRAS,
MSN, MXRA7, MYH7, MYH9, MYL12A, MYL2, MYO1C, MYRF, NDNF, NEURL1B, NID1, NIPAL4, NPPA, NPPB, NTN1, OLFML3, OPHN1, P3H2, PALLD, PALM2AKAP2, PAM, PAQR8, PARVA, PDLIM3, PEA15,
PFDN1, PHLDB2, PIK3R1, PLCL1, PLD5, POPDC1, PPFIBP1, PPL, PRICKLE1, PRKAR1A, PRRX1, PRSS23, PRSS35, PTPN11, PTPN21, RAB11FIP5, RAB15, RAB31, RAI14, RELN, RHOB, RHOC, RICTOR, RND3, RP13-1032I1.10,
RRAS, RRAS2, RRP12, S100A10, SERPINE1, SETD7, SH3D19, SH3GLB1, SHROOM2, SIPA1L2, SLC25A23, SLC5A1, SLITRK4, SLMAP, SORBS2, SPARC, SPATS2L, SPTAN1, STAT4, SYNDIG1, SYNM, SYNPO, SYNPO2L, SYT9, SYTL5,
TAGLN, TBC1D1, TCAP, TENM3, TENT5B, THBS1, TMSB4X, TNFRSF12A, TNMD, TPM2, TPM4, TRIB1, TRIM9, TUBA1A, TUBA1B, TUBA4A, TUBB, TUBB6, UCHL1, UCK2, VCL, XKR4, YWHAH, ZNF185, ZYX
